Organism: Rattus norvegicus
Source: Enrichr library DrugMatrix
Set type: genes differentially expressed in rat or human cells and tissues after a compound
Resource: https://ntp.niehs.nih.gov/drugmatrix/

Up-regulated or higher (298):
Psmd4, Prodh2, U2af1l4, Eef1b2, Ppp1ca, Ibsp, Paxx, Stard10, Mpnd, Vps51, Mmp9, Flna, Urod, C7h8orf82, Glrx3, Cotl1, Ncoa1, Mrps35, Rbp1, Cln6, Lias, Slc17a5, Anapc11, Ip6k1, S100a16,
Arpin, Espn, LOC682217, Mmp2, Ythdf1, Diaph1, Tmem214, Cisd2, Dynll2, Naxe, Wfdc2, Prph, Scnm1, Mrpl43, Xylb, C13h1orf115, Chst10, Kcna2, Mrpl28, Tst, Fuom, Smad5, Atp6v0b, Erp29, U2surp-ps1,
Cmtr1, Psmc2, Cd74, Rps6, Fmnl3, Mrps25, Plpp3, Fbxw5, Dnpep, L3hypdh, Psmb7, Ddx24, Gnmt, Tns1, Eef2, Zfand6, Rarres2, Pxmp4, Inhbe, Pgm2, Gal, Sars1, Nat8f3, Lman1, Ndufb5,
Copz1, Dnajc15, Slc22a18, Echdc2, Tcea3, Tpm2, Comtd1, Rcor1, Nsmce1, Prxl2b, Ntmt1, Use1, Klf9, Dus1l, Rabl6, Bnip3l, Cisd3, Cib1, Pmvk, Puf60, Med1, Decr1, Prlr, Slc6a8, Prr5,
Hmga2, Gda, Mif, Calml4, Ndufa5, Capn15, Rpl32, Bud31, Hcfc1r1, Cox14, Srrm2, Tsc22d4, Gbe1, Glod5, Mvd, Pyroxd2, Manbal, Babam1, Gng13, Msrb1, Usp2, Polr2i, Tagln2, Abcb6, Akap17a,
Ccng1, Dalrd3, Hddc2, Rpl12, Ctsh, Nudt16l1, Gss, Rnaset2, Cnpy3, Wdfy1, Akr1a1, S100a13, Acss2, Anapc15, Tubb4b, St3gal5, Rrp7a, Kptn, Palm2akap2, Son, Hp, Uap1l1, Man2c1, Ndufs7, Cops6,
Atp5f1d, Rps15, Nptxr, Ctsf, Park7, Mpp1, Sdhb, Macrod1, Mpst, Nme2, Mbd3, Scn4a, Pitpnb, Pop5, Ldhd, Acaa2, Slc22a1, Psmc4, Pmpca, Cox19, Mrps11, Pcbp4, Vamp5, Psmb10, Mrpl45,
Kifap3, Trappc1, Gstp1, Tmem176a, Dpp7, Cic, St3gal6, Spp2, Tyrobp, Nop53, Add3, Tmem256, Acads, Apoe, Cdhr5, Gadd45gip1, Tff3, Fn3k, Gmppa, Pabir1, Khk, Psmb4, Cuta, Plcg1, Thap3,
Nomo1, Prelid1, Atp1b1, Pacc1, Anapc5, Nlgn2, Clpp, Plbd2, Yipf1, Adsl, Rps19, Pxmp2, Mrpl42, Acaa1b, Oplah, Mrps33, Esd, Glul, Zeb1, Rps11, Fcgrt, Tacr1, Pgcka1, Lhpp, RGD1563521,
Atp5f1a, Dnlz, Ca2, Fuca1, Slc6a18, Ndufb7, Sertad1, Pklr, Mrpl30, Rps8, Alad, Banf1, Slc25a45, Akr7a3, Dcxr, Ezr, Naxd, Haao, PTHR1, Mrps5, Atrnl1, Pkig, Atp5f1c, Psma4, Amigo3,
Fahd2a, Hrg, Uqcc2, Taldo1, Src, Cope, Rbis, Stmn1, Pfdn1, Eif3g, Tnpo3, Etfb, Tmem150a, Folr1, Adora3, Osgin1, Fam20c, Pecr, Cops4, Adap2, Laptm4b, Ikzf5, Sert1, Ubl4a, Exosc5,
Popdc2, Pc, Grhpr, Krt7, Mrpl16, Mrps16, Timm13, Bola1, Arhgef12, Nfib, Acp2, Ptprj, Hspa8, Hexa, Lamtor4, Tmem147, Glb1, Ubxn6, Med25, Ttc1, LOC100125365, Tmem38a, Lamp1

Down-regulated or lower (302):
Stradb Dusp7 Cdc50a Adi1 P4hb Sub1 Snx3 Rab11b Aldh6a1 Rpl10 Slc38a2 Cmpk1 Epcam Dio1 Mgst1 Ndufb11 Rps3a Fahd1 Zfp36l2 Bsg Ndfip1 Vdac2 Crym Fh Slc25a30
Ywhah Atp5po Pnrc1 Hipk1 Ciapin1 Ndrg1 Serp1 Septin2 Rbm39 Coa5 Sdhd Ivns1abp Enpep Pgrmc1 Igfbp5 C1qbp Slc37a4 Kiaa1191 Pah Mpc1 Cs Npm1 Spag9 Tmed2 Degs1
Ahcy Slc25a3 Cnn3 Aadat RGD1565889 Pgam1 Cstb Fbxw11 Cdc42 Btbd1 Hadhb Hao2 Crtap Cfl1 Manba Ccni Ybx1 Bpnt1 Cpeb4 Txn1 Eci3 Galnt11 Sod1 Rpsa Col4a5
Lamp2 Plpbp Hsbp1 Cox7b Cltrn Acadm Atp5mc3 Bzw1 Wls RGD1565157 Cdo1 G6pc1 Idh3g Timm23 Nipsnap1 Rnf5 Pdzk1ip1 Uso1 Rida Dhtkd1 Csrp1 Cox5a Hnmt Rab11a Smim7
RGD1561181 Pdia3 Sostdc1 Ppp1cc Gclm Mtch2 G0s2 Inmt Cpq Srsf5 Bola3 Slc22a12 H1f0 Mrfap1 Sccpdh Dcn Rpl39 Mdh2 Ppp2r1b Mcee Fmo3 Ggh Abhd14b Map4k3 Echs1
Pole4 Cdh1 Ppp2ca Cltc Kat2b Cyb5a Cmbl Arf4 Dstn Txndc12 Wdr13 Nudt7 Fbln5 Tram1 Acsl4 Prdx1 Chpt1 LOC103690178 Rraga Vps29 Psma6 Cept1 Ndel1 Lrpap1 Tmlhe
Itm2c Fbp1 Upb1 Tfrc Slco1a1 Gstt3 Dnaja2 Tpt1 Srsf11 Dars1 Rps20 Lactb2 C1h11orf58 Cyp2e1 Fth1 Sult1c2a Nudt4 Calb1 Hnrnpk Sdcbp Tprg1l Gsta3 Hprt1 Ces1c LOC302085
Atp6ap2 Ak3 Anxa1 Anp32e Higd2a Atp5mc2 Rps17 Hp1bp3 Cd63 Gdi2 Cp Tmem50a Lyz2 Calm2 Nid2 Copa Iah1 Dpp4 Nherf1 Comt Pnrc2 Spcs3 Zfp36l1 Tmbim6 Hibadh
Mal2 Akr1b1 Rack1 Mccc1 Slc27a2 Phb2 Umod Dek Auh Vps25 Nit2 Snx6 Mat2b Bkgd Acta2 Acox1 Eif4g2 Gclc Smpd1 Ccdc47 Selenof Gnpnat1 Selenop Spp1 Rpl6
Pttg1ip Kdelr2 Adss2 Lamtor1 Ndufv2 S100a4 Lmbrd1 Sptbn1 Psph Pcbp1 Tpm4 Fbxl5 Ppp1cb Pts Lrp2 Slc31a2 Btbd2 Pnp Cbr4 Hspe1 Txnip Rnf139 Tmem14c Golga7 Defb1
Pgk1 Slc3a1 Me1 Nlrp6 Rab29 Bckdk Aspa Cycs Ppfibp1 Uqcrc2 Prdx2 Ostf1 Nek7 Tsc22d1 Cisd1 Bri3 Rheb Ldha LOC685548 Kgd4 Sypl1 Etnk1 Tspan3 Myh9 Anxa5
Gatm Marchf6 Egf Dusp3 Tceal9 Polr2g Nnt Psma1 Mrpl53 Agxt2 Fmc1 Tm9sf2 Canx RT1-Da Sft2d1 Suclg1 Ldhal1 Nedd4 Macroh2a1 Ankrd13c Nfe2l2 Cryab Acy1 Atp5pb Osbpl9
Tmed7 Pck1

Set: Flurbiprofen-10 mg/kg in CMC-Rat-Kidney-1d
